Organism: Homo sapiens
Source: Harmonizome dataset CMAP Signatures of Differentially Expressed Genes for Small Molecules
Set type: small molecule perturbation
Association: gene-small molecule associations by differential expression of gene following small molecule perturbation
Measurement: gene expression by microarray

Increased expression (98):
MED25 TMLHE SMAD3 DUSP4 KCNJ5 VTN DMTN NF2 KLHL22 PCLO CXCL2 PLCE1 RASAL2 SOCS7 TRIM3 PNPLA3 GIMAP4 TLN2 PDLIM5 CHST1 TCP10L3 FBXL18 PPP1R3C CR1 CA9
TSGA10 TBC1D19 SLC66A1 EML2 IFT27 SH3GL3 ARHGAP26 CDC42BPA KHDRBS3 SORBS1 FBXW10B GLYR1 ADARB1 ARHGEF11 GRIP2 NTRK2 NEK9 FERMT1 WDR62 SMURF1 MXD4 HOXB9 AP1S1 GCNT2 ZNF442
FLOT1 GMPR TNFRSF13B KCNJ14 PTBP3 PADI1 BET1L FGF9 SMG7 SCRN3 ARVCF PGAP3 GDPD2 SYT13 EPB41 ANGPTL2 CNIH3 B9D1 GPR4 HDAC11 PIP5K1A ZNF696 CARF DDN AGAP2
EXTL3 TPMT DRD2 AKR1C1 SLC45A2 ZER1 GPATCH4 BMP7 CES3 PAIP2B TMCC1 SPINK5 PAX2 MFSD6 APOC1 H1-0 KCNJ2 PCNX2 SLC5A3 CYP2A7P1 DNAJA4 ZBTB1 SAMD4A

Decreased expression (96):
TRAF1, TMEM140, STEAP3, DCAF17, ERN2, TCN1, A1CF, SCUBE3, KLHL28, GNA12, POM121L2, CLCF1, ZNF428, CATSPERZ, RUSC2, MAGEB2, ACAD10, P2RX5, SKIC2, QTRT1, FBXL15, MRPL44, ANKRD40, HIVEP3, BGLAP,
TTLL1, TSPAN2, PIPOX, POLL, OMG, LOC100287590, PPP1R26, PLS1, ACP3, GNG4, NSUN6, PACC1, IDI2-AS1, BAP1, MAP6D1, JHY, LOC730101, ZNF668, ZNF34, STEEP1, POLM, CIDEC, COL9A2, AKTIP, ZBTB38,
TMEM212, POLR1G, FLVCR2, RAB3A, HOXA5, MKS1, TRIM9, COLGALT2, PGBD5, MLYCD, RPP25, N4BP2L2-IT2, THBS3, ANAPC2, CHST10, RTL10, LOC390998, LRCH3, CCL20, FOXRED2, GPR21, RNF126P1, ZNF493, MPI, DNMBP,
SETD1B, ECM1, PITPNM1, NR1H3, PTDSS2, TSPAN13, MACF1, MAGEH1, JUNB, GABRR2, PYGB, ATG10, SETD1A, CBX7, EEIG1, PTPN13, HLA-DMB, STX1A, MTG1, FAM53B, LSM14B

Gene list: piperacetazine-6152
